Gene list: TM9SF4
Species: Homo sapiens
Database: Harmonizome dataset LINCS L1000 CMAP CRISPR Knockout Consensus Signatures
Description: transmembrane 9 superfamily protein member 4.  (NCBI Entrez Gene Database, 9777)
Link: https://ncbi.nlm.nih.gov/gene/9777
Set type: gene perturbation
Association: gene-gene associations by differential expression of gene A following perturbation of gene B
Measurement: gene expression by L1000 assay

Increased expression (249):
HSPA1A, MALL, KRT14, PLK2, KRT7, GOLT1B, POU2AF1, SLC38A1, OGFRL1, HMOX1, MYO1B, TM4SF1, FKBP11, MDFIC, MET, LXN, TPD52L1, RND3, AKR1B1, COL11A1, PAX5, ADIRF, TSPAN13, ID3, FABP5,
IDO1, CCNG2, EZR, LTF, CCN2, RGCC, HSPH1, CA12, INHBA, CITED2, SLC30A1, STC1, CEACAM1, FOLR1, TPD52, AMDHD2, EIF5, AIM2, GSTP1, CD59, STC2, TFRC, CD40, CTSZ, LBH,
DSP, HSPB8, PELO, P2RX5, ITGA6, PNN, ANXA1, EPAS1, ANXA3, CHAC1, PERP, PGGHG, ISG20, IFI44L, CD55, CSRP2, TP53I3, EIF2AK3, SLC16A1, ATP6V1C1, TMEM131L, CKS2, TAC1, RRAGC, MAP7,
KRT15, GADD45A, TMEM243, GSTA1, HPGD, DPP4, HTATIP2, LOX, PLIN2, CTNND1, ECHDC3, TAGLN, RUNX3, CNN3, RTN2, GCLM, S100A2, AZGP1, CEBPG, SWAP70, SEL1L3, GADD45B, KRT16, TACSTD2, ABCG1,
MPC2, TSC22D2, RIT1, RAB9A, NFKBIB, IFI27, DOCK9, NKX2-1, RTN4, CTSD, AOPEP, KRT6A, LY96, FGD6, RAB4A, PDLIM4, CPB1, PPP1R16B, GALNT3, GLS, PLS3, BID, CD79A, CXCL11, TGFBI,
RGS1, LRPAP1, OPN3, CREB1, HSPG2, RSRC2, REEP5, KRT17, HEBP2, CD79B, RNF6, EFEMP1, BAG2, ECHDC1, DENND2D, HSPB1, H2BC5, ITPR3, LTBP2, PLXND1, BTG1, ANGPTL4, CCNA2, PAWR, AK1,
MARCKS, GPR137B, MIR22HG, LRRC1, PON3, GRAMD2B, GZMA, FNDC3B, CYP4B1, RFX5, EPS8, HES1, KDM2A, SPATS2L, GPM6B, GJA1, TNFRSF12A, CRYAB, ATP1B3, VEGFA, GPR88, CYP24A1, ABHD5, FZD1, GPRC5A,
SULT1C2, SEC62, PHACTR2, DNAJC15, TBC1D9, SCGB2A2, SLC1A1, SAT1, MARCHF6, SPP1, ARAP2, COL8A1, SRSF10, SOX4, P4HA2, LRRFIP1, TNFRSF14, SGPP1, MARCHF7, RCAN1, REG1A, IGF2R, SCEL, HCRT, SIX1,
LIMCH1, NR3C1, PTP4A1, COMP, CEACAM6, PIK3CA, H1-2, SPAG9, SNRNP70, ASNS, KRT13, ANOS1, TFDP2, PPFIA1, TM4SF20, SMPDL3A, TRAM1, H2BC9, PLOD2, FKBP1B, MEST, PTER, IVNS1ABP, HSP90AA1, ELL2,
TNFSF10, PCSK5, DYNLL1, TIMP3, CXCR4, PDCD10, GALNT1, CRK, CNOT4, CD2AP, GBP1, KDM6A, TSPAN6, ALDOB, DNAJA1, MLLT11, BPNT2, EGLN1, SLC3A2, SEMA3F, STOM, TPBG, MPHOSPH6, MARCHF5

Decreased expression (250):
PLA2G2A, DLK1, LGALS1, MMP1, TFF1, ALDH1A2, WFDC1, C7, MEIS1, GAPDH, ANXA6, CXCL2, PRUNE2, NR2F2, SCNN1A, GNAS, OLFM1, IMPDH2, GRB7, TMX4, PRKCA, VPS72, TIMP1, CLCA1, MTMR11,
THYN1, C3, OLFM4, DES, HYOU1, CCNF, MYH11, ACAT2, ATP10B, TFPI, GANAB, CYB561, GREB1, PCSK1, TARBP1, COPS7A, BIRC5, KDM5D, PCP4, LGALS13, SEMA5A, PCOLCE, SV2A, DPYSL3, WT1,
CXCL3, SRPX, PLN, NDRG3, A2M, FEZ1, CPVL, ARHGAP6, IFT52, ADCY1, BEX1, CPNE1, PCSK1N, SORBS3, ZDHHC4, SFXN3, GSS, ZNF217, ATP5MC2, MSLN, MEN1, DKK1, PRKACB, LEFTY1, NPRL2,
EEF1A2, MELK, NCAPD3, CSE1L, MBD1, PAPSS2, PSIP1, SPARC, RNF130, ACTG2, FXYD6, KIF3B, RUVBL1, MUC16, IGFBP3, GRB14, CBS, REEP1, QPRT, MCF2L, TM9SF3, TPX2, PCGF2, SORL1, GUCY2C,
CHEK2, MOXD1, CEACAM5, NFAT5, TOMM34, IGFBP2, ADO, UBE2C, APOD, TYRP1, MMP7, FABP1, SPINK2, GINS1, RNASEH2A, HELLS, APPBP2, MYG1, RGS5, ZW10, SELENOP, PNMA8A, HMG20B, MKNK1, ZFP36L2,
SEZ6L2, MYBL2, IFITM3, NELFCD, CCL21, FAR2, PCYOX1L, PBX1, PEG3, GATA6, FCGBP, EMX2, BMP4, CST3, VIM, DEFB1, SLC25A11, PRKAG1, DDB2, PRAME, IGFBP5, SCAND1, RPS4Y1, MUC5B, UQCRC1,
MEG3, SCG5, COL6A1, TROAP, LYVE1, TRIP13, STUB1, GLT8D1, ARFGEF2, ZFPM2, SLC24A3, HBB, DHTKD1, ERGIC3, EFNB3, KCNMB1, PDGFRA, PLTP, DCPS, MAB21L2, LMNB2, NRGN, PTPN3, ITM2A, COLEC11,
CASP10, ALDOC, TBXA2R, TIMM22, NCAM1, NOX1, FXYD3, THBS2, RAMP1, EIF3K, GLB1L2, PLK1, NPIPB3, BPIFA1, NFS1, NKX2-2, CADPS2, C1R, SLC27A3, SERPINF1, F12, EPHB2, HPF1, FHL1, LAPTM4B,
PBX3, PCCA, SYNGR3, WDR7, SHROOM2, RAPSN, NHS, WNT5A, AOX1, IL1RAP, APMAP, MTUS1, PIP4K2B, SDC4, EPRS1, MAP2K6, DPYD, TLE4, NT5DC2, KRT1, PAMR1, GSTM3, KLF4, SRC, COG7,
ADORA2B, ILK, CDCA3, NCAPD2, TSPYL4, NANOG, BIN1, IKBKE, R3HDM2, HIRIP3, IQCE, PNMA2, DIRAS3, RTN1, PRR11, GAD1, MTCL2, AGR2, FAXDC2, PSMB4, BSCL2, KIF20A, KRT2, NUP133, TP53BP1
